Organism: Homo sapiens
Source: Enrichr library RNAseq Automatic GEO Signatures Human
Set type: genes differentially expressed between conditions of a GEO RNA-seq study

Up-regulated or higher (250):
ECM2, UBE2E2, RP11-437B10.1, SINHCAF, PANX2, AC004231.7, ANKRD19P, FAT3, MBL1P, PAPSS2, NUDT6, MYCBP, NPAS1, SH2D4A, DLX1, MTLN, RP11-219A15.1, PCDH9, BTBD19, GPR17, GPRC5A, CCDC136, USP32P2, PDE4B, YEATS2,
DHRS7B, SGCG, OTUB2, TRAF5, CNN1, LDLRAD2, WWC3, UPK1A, TSHZ2, MPP3, URAHP, FOXO1, ADGRD1, MICOS10-NBL1, HES4, ABCA8, PTGER4, TMEM106A, ARRDC2, ID3, ANKRD6, KBTBD11, DAAM1, RP11-9J18.1, GET4,
TREX2, RP11-949J7.8, STX12, CLIC3, RPS3AP26, FNIP2, CA5BP1, TSKS, PMP22, LATS2, SLC12A8, KLHL25, TMTC2, ADGRL2, EXPH5, RSRP1, TALDO1, LDLRAD4, PTCH1, SNX25, TRMT9B, SH3RF1, PTGFRN, DESI1, CAVIN2,
UGDH, MPZL1, BAK1, WDFY1, PKD2, MEX3A, SOX4, SLC1A7, RP11-73M18.2, KRT34, TIMP3, PRRX2, OSGEP, CTH, RAC2, SLC46A1, ID4, FAM86DP, COBLL1, EPB41L4B, ADAMTS5, NRXN2, PALMD, CCDC167, PPIL1,
TAF7L, ZNF738, RP11-174O3.3, PEAR1, SLCO3A1, ZNF560, TSPAN2, RP11-468E2.2, CCSAP, MECP2, CYP1B1, KRT80, SCD5, COL5A3, RNF122, SNAI1, GMDS, ADARB1, KIAA0408, TRPC4, MEDAG, INO80B-WBP1, SERAC1, FANK1, SP140L,
B3GALT2, EIF2S3B, STBD1, UNC93B3, EARS2, PLXNB1, SORBS2, DLX2, SPDYE3, TNFAIP6, KCNE4, RASD1, RHOBTB3, CSRP1, RNASEK-C17orf49, PSTPIP1, STMP1, HEATR5A, IKBKGP1, SCHIP1, BBS1, ID1, TTC3P1, AC017081.3, MN1,
WSB1, ZFPM2, GLIS2, CFD, RP11-443P15.2, RSPO1, HES1, WNT3, PENK, PDCL3, NAB1, MYOM2, CDKN1C, KAZALD1, PRIMA1, RELT, MSX1, ZNF704, CUL4B, NFIA, PLEKHG2, NTMT1, HSPB2-C11orf52, RNF144B, CGB7,
TNFRSF10A, CHKB-CPT1B, C3, LOC102724560, WNT4, STAT1, GNB4, KRT8P33, ZNF431, HEYL, PTK2B, STARD8, DIPK1A, JAG1, KRT17, GNG4, TMEM150C, SLC36A1, BST1, FAM86B1, KCNC4, KLF7, TOX, PUS7, XPO5,
PCSK7, AP1S3, RP11-989E6.13, CCDC51, ZNF773, RHD, DUX4L26, MYL9, GDF15, HACD1, ATAT1, VMA21, UPK3BL1, MUC1, AC017081.1, TCF7L2, TEK, AC023908.1, FBXO32, CLU, LIMS2, MEX3B, GATA2, MID1, RPL23AP53,
PPP4R4, SGCD, GCH1, ERCC2, ABCA11P, RASIP1, STAG3L4, LGMNP1, EXOC5, NEURL1, TIAM1, PODN, F8A3, SOX13, TGM1, WSB2, GALNT1, FGF14, CRACR2A, ADCY4, FAM3A, PGM1, SPIRE1, NLGN1, P2RX5-TAX1BP3

Down-regulated or lower (250):
ADGRG1, EVC, S1PR3, TSPAN5, SPATA22, CDH4, PTENP1, ITGA4, TMEM51, LY75-CD302, DHCR7, MPST, INPP4B, S100A6, CSMD2, RHBDL1, GIPC3, RPL35P5, AC083899.3, PDGFC, GASK1B, CD109, MAP2K5, EEF1A1P5, BMS1P3,
CTSZ, ZC3H6, AHRR, HIP1R, HSPB2, ELAC1, RP11-351I24.3, RAP2B, KLF6, RPS20P24, F8A1, BCL2, CTD-3074O7.11, FGGY, NMB, KBTBD4, SLC46A3, DAAM2, TFAP2C, TYW3, SEC11C, CPNE7, RP4-641G12.4, AL513523.2, NECTIN4,
INO80B, PLK2, NDRG2, TGFBI, S100A2, ATP6V1G2, PCBP3, SLC25A23, LTBP4, AK5, EVA1B, FRMD5, LRRC15, KIFC2, WNT5B, PHLDA1, MANBA, GDNF, CPNE8, SEMA3F, OXCT2, DISC1, TCEAL7, PDGFRA, CA11,
RCN1P2, PLLP, TNFRSF19, KBTBD3, IGDCC4, TBC1D15, OCIAD2, PTGIR, TSPAN1, PGPEP1, CRYBG1, RPL23A, AC006486.9, AL513523.1, INHBB, CTSF, DUOX1, PSMB10, MXI1, USP54, NAAA, HERPUD2, EEF1A1P8, MMP1, CYP27A1,
RP11-309L24.6, PAM, FTH1P15, PLD3, BTBD8, FN3K, POU2F2, RGL2, NBEAL1, GAPDHP67, ALDH3A2, SSC5D, YBX1P1, EEF1B2P3, KLHL36, ZNF883, CRYZ, PMAIP1, SYPL2, CTSO, PPIP5K1, ZNF524, CUBN, PTGFR, THBS2,
CMKLR1, FGF5, IMP3, AL049829.1, PXYLP1, RP11-146B14.1, RPL36A, UBE2SP1, TBX3, KIF5A, QPCT, AGT, TRPV3, MTHFR, RAPGEF3, PTGS1, SYTL2, NPIPA5, TNFSF18, TBC1D3D, EEF1A1P6, ARID3A, RPL21, TOX2, NET1,
PXK, ACVR1, PTPRU, RP11-1415C14.3, RPL3P4, MAGED4, TRABD2A, NHSL3, PAX6, SORL1, FCMR, CAPS2, SH3BP1, APCDD1L, RPS9, NDRG4, BACC1, RPS7P1, AC027612.6, MST1, ZNF536, SOCS5, HSPB3, SMIM29, COX6A1P2,
RIPOR2, OAF, BCL10, SYNGAP1, SDHAP3, SIPA1L2, SCN1B, C1QTNF1, AVL9, KCNJ2, STX3, COL18A1, UBALD2, RP11-641D5.1, MPP4, HOXB6, STARD5, DUSP10, ATP8A1, ETHE1, IER2, THBS4, SMIM19, SLC35E4, GNG2,
AC009060.2, ALDH3A1, AC006011.4, ADIRF, PITX2, RSPO4, BMS1P15, ZNF658, RP11-756A22.7, NHERF1, RNF208, NDUFB1, ELK3, DOCK9, NTPCR, SFTPB, KIF13A, NMRK1, EHD3, KCNS3, EVC2, SMIM3, OR1E1, ARHGAP22, SLC43A1,
RP11-603J24.9, CASP1, RCAN2, RGPD1, SCFD2, TARS3, SYNJ2BP-COX16, RPL41, SACS, ARHGAP6, RPL13AP5, FMC1, PLXNA2, AC008522.1, NXPE3, PIN4, CPXM2, RP11-673C5.1, STX1B, HDGFP1, SLC9A7, FAHD2B, IDH1, HMGN2P3, CTB-63M22.1

Set: Random Mono-Allelic Expression Mecp2-Mutated GSE140740 1
Study: GSE140740
